chlorpromazine-2677
Homo sapiens, Enrichr library Old CMAP

Set type: genes differentially expressed after treatment with a drug or compound
Resource: http://www.broadinstitute.org/cmap/

Up-regulated or higher (100):
ABHD2 ADAM5 AGAP2 AGBL2 AMPH ATP6V0A2 CADM3 CAMK4 CARD10 CCDC57 CCL19 CCNP CD177 CD300C CDH10 CEACAM21 CEACAM3 CES3 CHN2 CKM CLEC1B COL10A1 COL5A2 COL6A2 CPB2
DICER1 EPB41L4B GCNT2 GP1BA GRPR GSN-AS1 H2BC11 HCN2 HFE HLA-DQB1 HOXD1 ICOSLG IGF2-AS IGFALS IGHD IGHMBP2 IL3RA KCTD20 LLPH LY6G6C MAGEA8 MAGEB4 MAP7 MFAP3L MLANA
MMP16 MUC6 NIN ONECUT2 OSBPL7 PAPPA2 PCDHA2 PDE4DIP PDLIM5 PKP1 PLN PPL PPP4R4 PRIM2 PRKG2 PRO2964 PTGES PVR RBPMS RNF122 RNF6 RPS6KA6 RS1 RUFY3 RYR1
SCN11A SLC11A1 SLC12A7 SLC6A20 SMC1A SNAP25 SOX15 SPRR2B SPSB1 ST8SIA3 SUSD5 SYN2 TAPT1 TAS2R4 TFR2 TLE1 TNFSF18 TPM1 TRPM3 TRPS1 VCX2 VNN1 WHRN WIPI2 YIPF2

Down-regulated or lower (100):
TOM1, PIR, ANXA3, METTL4, CHML, CLIP2, CHMP7, PIK3R5, PILRB, TAGLN, KIAA0319L, XYLT2, C8A, SLC25A22, CCDC6, RAC3, APOLD1, MMP9, TAB1, MAPK3, GPALPP1, KPTN, DNAJB6, TRPV1, ZNF671,
ADA2, LOC100288939, GRB7, MAP3K8, MAP3K1, FHL3, SIRT2, NFKBIL1, PLA2G1B, FOXN2, LIME1, TNFSF13, GSTCD, SARS2, REEP4, PCBP4, PGM3, SGMS1, ALPK1, MAPKBP1, TRAIP, L2HGDH, PRICKLE3, LIN37, C1orf56,
MICOS10P1, SPR, DEF8, ACTR8, ZNF76, STAT5A, WNT10B, CDR2L, METRN, CILK1, KBTBD4, PDZD7, NKX3-2, SPC25, PARP16, LOC100288387, THBS3, CCL27, GNG7, GBP2, PTPN4, CKB, YJU2, TRIM5, KCNK5,
GIMAP6, FKBPL, H2AC14, GPR68, KDM5C, CIAO3, HDAC5, CHMP1A, PNMA1, ZNF629, MXD3, TOGARAM1, QTRT2, FNBP1L, GLTP, BOLA1, TNS2, B3GNT1, RBL1, CDK20, XKR8, PAK1, TIMP2, USB1, CD69
